Organism: Homo sapiens
Source: Enrichr library LINCS L1000 Chem Pert
Set type: genes differentially expressed after treatment with a drug or compound
Resource: https://clue.io/

Up-regulated or higher (56):
ANGEL2 FOXM1 ANXA2P2 NEU2 BCL6 BBIP1 FZD1 BCL7C INF2 TGFB2 FBXO21 ACSL5 DICER1 PPP2R5D CD44 H2BC8 CLEC1B ASS1 CBLB ATF7IP IFNA10 DTL ALDOA TAF1D KLHL20
FEV NSUN6 ING1 CHRDL1 SNRPD3 PROM1 C2CD5 ALDH9A1 ZNF148 UTP14A IQSEC3 INPP5B ADAM17 LMO4 ERG PTPRO GNB5 TMEM161A BCLAF1 TMEM132A TCF3 ANXA2P1 TFPI IGHM TCF12
LOC220594 AGER CCL4 PSMA2 TBXA2R SLC1A4

Down-regulated or lower (134):
AQP1, SMYD3, PTPRA, DNALI1, PPP6R1, CCDC47, ARSD, CYP27B1, CCNT2, CD86, BLTP2, PHGDH, CLEC4A, CA4, CCHCR1, CTRL, AHNAK, BHLHE40, ATP6V1C1, ATG9A, FBXO9, ARHGAP33, CCDC40, CCN2, HAND2,
FKBP4, CREBBP, AGRP, ARHGAP22, CCDC33, PAXBP1, ADAMTS7, KLHL21, PPAT, PAGR1, CREBL2, FGA, CASP10, GCAT, DOC2B, STAT5B, CBR3, APRT, CYTH1, FHL2, GTF2E2, DEPDC5, EGFR, CCND3, FAM149A,
CSH1, LIPA, ATP2B2, SQOR, TIMP2, EXOC3, CCL5, IPO13, CENPM, SNHG20, AMACR, CALU, GNAT1, GNPDA1, KAT8, BABAM2, CCKBR, ZBTB35, FKSG49, ARHGAP19, EPHA3, SPR, ADM, CALM1, SLC35A1,
CBX8, RHOV, ANKRD10, JMJD7, HSPH1, BNIP3L, CCNL1, CDC14B, HOMER2, ARMH3, IGF1R, DCP1A, HDAC6, COPS7A, GFPT1, TRMT13, CCT8, FLNB, JMJD6, SPAG7, HROB, TMEM230, EED, CKB, AURKA,
KDELR2, MNAT1, KIF14, CCDC198, ADAP1, GATA3, CACNB1, DSG2, NNT, DCLK2, DNAH9, DALRD3, ATXN7L1, MELK, ASMT, C6orf62, ADAMTS2, DAP, ARID4B, DSN1, FOXA2, DCPS, ADRA2C, ECH1, ADH5,
BTC, ENPP1, HBB, APEH, CYP2A7, HIF1AN, ABCC6, ASMTL-AS1, CCT6A

Gene set: CPC014 HCC515 6H-BRD-K19220233-10.0
